Organism: Homo sapiens
Source: Harmonizome dataset LINCS L1000 CMAP Signatures of Differentially Expressed Genes for Small Molecules
Set type: small molecule perturbation
Association: gene-small molecule associations by differential expression of gene following small molecule perturbation
Measurement: gene expression by L1000 assay

Increased expression (102):
HS2ST1 PCP4 DKK3 ANXA1 AMIGO2 TFPI2 PBX1 COL10A1 SPARC FST RGS4 POLR2K SPARCL1 ITPR1 VGLL1 SH3BGRL NEBL INPP4B IL1R1 RCBTB2 SEMA3C GPNMB EFHD1 FBXO21 THBS1
PHACTR2 IGFBP7 PPP1R13B MMP7 XIST HSPA1A COL11A1 NID1 IRF9 LPAR6 MRPL13 COL5A2 JCAD CD74 CD44 FABP4 CHMP4A KRT18 AREG IPO13 SORL1 ID4 CD24 HPRT1 SH3GL2
FHOD3 EPAS1 HLA-DRA 1060P11.3 MAN1A1 HLA-DPA1 SLC14A1 CPE TGFBI RAB20 BGN BMP4 CAMK2N1 TLR4 RGCC FARP1 MICAL2 ENC1 CD36 IDS GPX2 CADM1 ABCA1 COL4A6 F11R
A2M CD9 ATP9A CRABP2 CA2 CRYBG1 SERPINA1 POLR1C CEP57 SDC2 FHL1 TBX3 CEP15 FBP1 VTCN1 IGHM TNS3 APOD IGFBP5 SULF1 IQGAP1 KRT19 DHRS2 CALM3 H4C3
SIRPA CPA3

Decreased expression (47):
- AMD1 (adenosylmethionine decarboxylase 1)
- ANK3 (ankyrin 3)
- BEX3 (brain expressed X-linked 3)
- CAMSAP2 (calmodulin regulated spectrin associated protein family member 2)
- CASP2 (caspase 2)
- CD47 (CD47 molecule)
- CDC42 (cell division cycle 42)
- CDKN1B (cyclin dependent kinase inhibitor 1B)
- CHAC1 (ChaC glutathione specific gamma-glutamylcyclotransferase 1)
- CHL1 (cell adhesion molecule L1 like)
- CLU (clusterin)
- CXCL8 (C-X-C motif chemokine ligand 8)
- DDX3Y (DEAD-box helicase 3 Y-linked)
- DNAJB6 (DnaJ heat shock protein family (Hsp40) member B6)
- ECI2 (enoyl-CoA delta isomerase 2)
- EIF1AY (eukaryotic translation initiation factor 1A Y-linked)
- EIF5A (eukaryotic translation initiation factor 5A)
- EPN2 (epsin 2)
- FABP5 (fatty acid binding protein 5)
- FIS1 (fission, mitochondrial 1)
- FOLR1 (folate receptor alpha)
- HMGCS1 (3-hydroxy-3-methylglutaryl-CoA synthase 1)
- IFITM2 (interferon induced transmembrane protein 2)
- JPT1 (Jupiter microtubule associated homolog 1)
- KDM5D (lysine demethylase 5D)
- KRT10 (keratin 10)
- LBR (lamin B receptor)
- MAP2K3 (mitogen-activated protein kinase kinase 3)
- ME1 (malic enzyme 1)
- MUC5B (mucin 5B, oligomeric mucus/gel-forming)
- NAMPT (nicotinamide phosphoribosyltransferase)
- NAV3 (neuron navigator 3)
- PI3 (peptidase inhibitor 3)
- PLA2G2A (phospholipase A2 group IIA)
- PLA2G4A (phospholipase A2 group IVA)
- PODXL (podocalyxin like)
- RPL27A (ribosomal protein L27a)
- RPS11 (ribosomal protein S11)
- RPS4Y1 (ribosomal protein S4 Y-linked 1)
- SACS (sacsin molecular chaperone)
- SRSF6 (serine and arginine rich splicing factor 6)
- STAT3 (signal transducer and activator of transcription 3)
- TIMM22 (translocase of inner mitochondrial membrane 22)
- TMOD1 (tropomodulin 1)
- TNFRSF10B (TNF receptor superfamily member 10b)
- TSPAN8 (tetraspanin 8)
- UBE2S (ubiquitin conjugating enzyme E2 S)

Gene set: BRD-A09533288_VERAPAMIL HYDROCHLORIDE_RKO_6.0_h_10.0_um
